Organism: Homo sapiens
Source: Harmonizome dataset Carcinogenome Chemical Perturbation Carcinogenicity Signatures
Set type: small molecule perturbation
Association: gene-small molecule perturbation associations by differential expression of gene following small molecule perturbation
Measurement: gene expression by L1000 assay

Increased expression (7):
CCDC92 AGL ID2 CCNA1 ANKRD10 KCTD9 RPS6KA1

Decreased expression (8):
- GDF15 (growth differentiation factor 15)
- CD44 (CD44 molecule (IN blood group))
- RPIA (ribose 5-phosphate isomerase A)
- STXBP2 (syntaxin binding protein 2)
- HTRA1 (HtrA serine peptidase 1)
- ADH5 (alcohol dehydrogenase 5 (class III), chi polypeptide)
- CROT (carnitine O-octanoyltransferase)
- SQSTM1 (sequestosome 1)

Set: CRCGN015_MCF10A.WT.HP_24H:N03
propyleneimine 11.64 um perturbation at 24 h in MCF10A.WT.HP (Carcinogenome)
